# alfadolone

Organism: Homo sapiens
Source: Harmonizome dataset LINCS L1000 CMAP Chemical Perturbation Consensus Signatures
Set type: small molecule perturbation
Association: gene-small molecule associations by differential expression of gene following small molecule perturbation
Measurement: gene expression by L1000 assay

Increased expression (7):
UBQLN2, SERPINB8, DLD, HS2ST1, RAB27A, CPED1, ELK4

Decreased expression (6):
NFKBIB, CLU, CRTAC1, RABAC1, ALPI, MT1X
